Organism: Homo sapiens
Source: Enrichr library LINCS L1000 Chem Pert
Set type: genes differentially expressed after treatment with a drug or compound
Resource: https://clue.io/

Up-regulated or higher (11):
PSMB10, FAM222B, JPT2, DHRS2, AKT1, FMO2, AURKA, NOTCH1, CCNA2, USP22, CRY2

Down-regulated or lower (15):
- CADM4 (cell adhesion molecule 4)
- CALU (calumenin)
- CAPRIN1 (cell cycle associated protein 1)
- DDX19A (DEAD-box helicase 19A)
- EHD2 (EH domain containing 2)
- GM2A (ganglioside GM2 activator)
- HBB (hemoglobin subunit beta)
- HSPG2 (heparan sulfate proteoglycan 2)
- ITGA5 (integrin subunit alpha 5)
- ITGB4 (integrin subunit beta 4)
- NPY (neuropeptide Y)
- OXCT1 (3-oxoacid CoA-transferase 1)
- PPP2R5D (protein phosphatase 2 regulatory subunit B'delta)
- WASHC3 (WASH complex subunit 3)
- ZSCAN12 (zinc finger and SCAN domain containing 12)

Gene list: CPC019 VCAP 24H-BRD-K77480336-10.0
